Organism: Homo sapiens
Source: Harmonizome dataset LINCS L1000 CMAP Chemical Perturbation Consensus Signatures
Set type: small molecule perturbation
Association: gene-small molecule associations by differential expression of gene following small molecule perturbation
Measurement: gene expression by L1000 assay

Increased expression (287):
PDHX DDIT3 ZBTB24 BMPR2 EXT1 CLPB ACVRL1 TMEM131L PECR PRR15L TAF2 MICAL1 ANK3 NOAZFP KRT81 SCARB1 LIMK2 ABCA3 CYB561 FBXL7 DUSP14 PGRMC2 VIPR1 CATSPERZ FGF4
WDTC1 EFCC1 ATG3 CLDN11 CHSY1 YTHDC2 UFM1 TBC1D8 FBXW2 INSL3 CTDSPL UBA5 CA5BP1 LINC03124 SOCS3 LYZL6 PCDH1 IL17B PDHA2 GDF3 KHK PPP1CB AGBL5 THAP9-AS1 ALDH3B2
UXS1 PEPD GP9 SIPA1 PPIP5K2 LRRC8D WWC1 LDOC1 SMAD3 CST5 ADGRL1 TSSK2 TUG1 PPDPF CCNA1 STAT4 GNPTAB EXTL1 TBCD GLOD4 PRMT2IP SBNO2 WNT16 HSD17B3 ADGRB2
SIGIRR ANKEF1 ASCC3 NPAS2 OR2C1 CDC25B PTCH2 SLC5A5 PAX1 CCDC47 SAC3D1 KIAA0040 GPC5 ROBO4 HACD2 ETV4 RANBP17 ST8SIA5 PRPF4 SUSD4 MKKS APH1B MAP3K11 TMEM53 ESRRA
LY6E PRKCI CHST1 SYNPO PDLIM2 CRLF2 ARFIP1 FFAR2 GSTA3 ZNF544 SERPINB7 ASPHD1 RTN2 ABCE1 PLXND1 EXOSC9 DGKZ PSIP1 HS3ST3B1 SCN8A TNFSF4 TFCP2L1 DYNC1LI1 POGLUT1 HABP4
FXYD7 PRAMEF11 ALLC EFNA5 ENTPD6 SOX10 INCENP ZNF268 IL15 GADD45A KDM4A TEAD4 FNDC11 NOVA2 PRKACA CACNG4 ENG PCYOX1L NAPA CD151 CHD3 NPTX2 BZW2 MMP24 TSHZ2
ARIH1 PGRMC1 PLXNB3 ATN1 KANSL3 CCNF HSD17B1 MTUS1 ZNF263 FDXR PRPS1L1 ZYX ERBB3 ASB4 SECTM1 NPPC MGST2 NPY6RP PTPRU NBR1 C22orf46P ABO PKN1 ARHGAP33 TNK2
IMPDH1 TNFRSF1B PRPS2 PIK3C2A FJX1 ANKRD27 HTR1B HOXB1 SEZ6L2 CYP2U1 TFRC CNOT6 DPYSL2 ANXA9 PRM1 CDH8 RUNX3 LRPPRC PRPF3 CEP164 DDX19A MAPK11 AQP5 AQP2 MEST
STK10 SH3TC2 RLBP1 URB1 CD8B FOXH1 UPB1 EPHB4 SLC13A4 H2BC17 PKNOX2 NCAPD3 PAFAH2 SMARCA5 MTIF2 TERF1 PYGB HDAC9 RAP1GAP2 ADAM11 COMMD9 NAA16 CELSR3 TUBG2 LSP1
PIDD1 NPM3 BTG4 CXADR LRTM1 GADD45B NCOR1 ACTL7A NMT2 RASIP1 ELF2 LENEP CYP17A1 DPPA4 CRISP2 API5 LRFN4 MTX2 TBC1D9B HPS5 XAB2 POU5F1B SUN1 PRKAR1A DDX41
ZNF280B DUSP21 IFNA1 C1orf105 FKBP1A CYP11A1 SLC35A5 SREBF1 VNN2 ICE2 FBXO24 TNFRSF10B PIP PRDM5 PSME3 PHKA2 GRPR SMG6 CTSF RNF10 KIF2C QSER1 GSK3A AGER CALML5
CAMSAP2 TMEM132A WWP2 SYNGR4 TEX28 H2BC14 TRIM62 MXD3 APBB1 COPS7B RAB11A CRYBG1

Decreased expression (189):
PLTP, SPP1, MANF, IQCK, CPA3, ZNF430, FZD1, VPS50, FMOD, INTS3, TCN1, SALL1, MYH11, ZNF91, CDYL, CCL17, E2F5, ACSM5, SLA, GALNT12, LAMC2, C3AR1, ZNF117, PDIA4, CD84,
BBOF1, F13A1, NT5C2, ZNF274, ADCY8, ANXA11, ELOB, ZNF224, METTL2B, USE1, TEFM, ZNF124, NFKBIA, H2BC12, STX7, MS4A4A, ACYP2, CYBA, MSX1, RETN, GJA4, HAMP, SMIM8, ERGIC3, UBA52,
ZNF253, APLNR, CTSK, PAPPA2, CSF1, RFXAP, ALOX5AP, SPATA7, MMP9, NMB, PQBP1, ZBTB35, NUBP1, ZBTB43, GFAP, NDUFB4, GPX3, IFT74, CRYAB, LDAF1, HINT1, ZNF423, PLN, ZNF250, DDOST,
ZBTB16, SLC2A1, IRS1, TNFAIP6, LMBRD1, SIK2, FNDC3A, WFDC8, SLCO2B1, TIMM10, HS3ST1, RAB13, PHB2, TPSAB1, IKBKB, GSTO1, CDA, GLUL, SDC2, MAP3K8, RASA4, JAG1, ENTPD3, CSF2, TZMP1,
DNAJC1, MSANTD2, TRIM13, FCRL2, FOLR2, TUBGCP4, FCER1A, NUDT9, PSMB4, NAB2, PER2, MEOX2, IL33, PCBP2, RPL9, CLIC1, PHF8, TPPP, NEK11, DIP2C, RPL6, C8orf44, CEBPE, MED18, UCHL1,
ARID3A, RELN, CAPN9, DCTN3, DENND1A, VPS35, ZNF593, PGCKA1, MYL12B, RPL34, TCEAL9, PHLPP1, CEBPB, HECTD4, PDCL, MED17, KLF2, RPS21, POLR2J, TCIM, TOX3, RPS13, RPLP2, RPL11, ZNF493,
TMEM260, QKI, SETD6, IGBP1, MARCHF2, SHB, GEM, ZCCHC4, PNRC1, ROBO3, DGKI, REPS1, FAM162A, HTR2B, CAMP, RDX, NDUFS4, TBCA, SNRNP25, ZNF135, EPM2A, ASPN, PPP1R11, POLR1C, FAXDC2,
RPS27A, MED27, MINDY1, ZSWIM1, ATP5MG, PCLAF, THBD, CERT1, CCL13, LRP8, COQ3, MTERF1, SRRM1, SETBP1

Gene set: BRD-K87754766
